Organism: Homo sapiens
Source: Harmonizome dataset RummaGEO Drug Perturbation Signatures
Set type: drug perturbation
Association: gene-drug perturbation associations by differential expression of gene following drug perturbation
Measurement: gene expression by RNA-seq

Increased expression (169):
DHRS1, VAMP2, DNAJB9, ZFP14, ZNF780A, DELE1, CD59, SLC35E1, YPEL5, C1orf50, WASHC4, IST1, MCL1, P3H1, LRCH4, SERP1, PTTG1IP, SAT2, CLASP2, RBM41, CSKMT, DHDDS, CANX, PLEKHB2, ZIM3,
HECTD3, SLMAP, DBT, C6orf15, ZNF302, ZNF33B, VPS41, TACSTD2, CHURC1, TMEM167B, ARL14EP, RAB7B, SRR, AHCYL2, WIPF2, OPHN1, MAN2A1, MGAT4A, ARHGAP18, PHLDA2, SLC27A1, KRT7, AP1S1, LETMD1, GSTK1,
GNG12, FBXW11, CDC50A, IQCN, MUC4, SNX25, MRTFA, TNFSF4, PTPRK, CHRFAM7A, CCDC92, FXR2, ATRX, INPP4B, PCDHGB5, ABCA6, SLC5A6, WDR35, ACAD8, TACC2, AMMECR1L, ARIH1, KRT8, KLF10, LRRC58,
CNKSR1, HIBADH, CAB39, NRBP2, WNT9A, KRCC1, ZNF251, BMP2K, PCNX3, LDAH, EFCAB14, ZNF512, ZNF761, PRKCB, FKBP1A, EFNB2, ZNF292, TMED4, NUDCD3, PLCD3, TAOK3, POLR1A, PEA15, TMEM88, DNPEP,
FUCA1, PINK1, CYP2F1, ODR4, YIPF2, TM2D1, MANBAL, ZFAND3, NAPEPLD, HADHB, SERPINE1, TNKS, ANAPC13, ANO8, ADGRG3, EML2, LYRM7, MVP, ADAT1, SOCS5, UBE2H, FAR1, KANK4, MIB2, MAP4,
DDR1, MARVELD3, ACOT9, RAB6A, LPIN2, ZYX, PITRM1, PLPPR3, TMEM106B, TENT2, PITPNA, STK24, ATG12, ASPHD1, NFKB2, TMEM43, PEX6, EIF4A2, PAX7, TRAK1, ST3GAL3, NSUN4, CD99L2, STIM1, MAP1LC3B,
GRAMD1A, WIPI1, ENKUR, SNAPC3, TM9SF2, NCOA4, UBR4, LAMP1, TGOLN2, CLCNKB, HCAR2, SLC17A5, STAT1, LIPJ, KRT10, DNAJC3, BATF, FGF1, CLIP1

Decreased expression (307):
ACTL6A, E2F1, SCLT1, PYCARD, CHST14, HAUS4, GINS1, PALB2, THAP7, SLC35E4, KREMEN1, BASP1, KCNK2, SECTM1, ID1, ERH, UBALD2, DERL3, USP37, MCM5, SLC39A4, UQCC2, MRPL30, TUBGCP4, ADNP2,
CES3, TDP1, PALM, TMEM14A, HMGB1, RNF168, TMX1, DOCK2, ADI1, OTULINL, GPN3, KPNA2, N4BP2, CYP3A43, METTL1, CLPP, C2CD4C, KLHL12, KATNA1, IGFLR1, INSM2, PPEF1, INTS3, CCDC117, YAF2,
ARHGEF25, SQLE, NOL6, MAL2, ARHGAP19, BRME1, XYLT1, SMC1A, LRR1, IMPDH1, RIBC2, SLC35B4, RMI2, BRI3BP, ING3, TELO2, CASP7, AP3S1, SLC25A19, GPX1, H2AX, CIAO2A, SAP30, RECQL4, ONECUT1,
PMF1-BGLAP, PHF10, DPEP3, CREB1, P2RY1, BNIP3L, MED12L, DUT, ZDHHC20, GEMIN2, RBM3, CKLF, SUZ12, RDM1, RPGR, TRMT112, MCMBP, GAS2L1, IPO9, DDN, XAGE1A, TEDC2, POU3F2, NELFCD, SLCO4A1,
TNXB, HNF4G, DUSP2, PLCXD1, KCNS3, MVK, CENPS-CORT, LRIG1, GABRQ, ATRIP, CALM3, USP13, SPDYE21, EME1, TEDC1, SVIL, SLC7A9, TPI1, TAF9B, PFKFB3, ADGRF5, LIN9, SBK2, NABP2, XPR1,
DENND6A, EDN2, RHNO1, SCD, GK, ELP6, ITGAL, DNAH3, TAF1L, GDAP1, RTN4R, ITPKA, ATP2A1, SLC38A3, FDXR, SQOR, FAXDC2, RPAP1, LDLRAD3, MRC2, PRIMA1, PLPPR1, SNX5, CKAP2, TRIM75,
RANBP17, XRCC3, NUBP2, CLN6, SLFN13, PPP2R3B, MCF2L2, TMSB15B, KCNK9, UBE2T, INSIG1, MBNL3, CCM2L, FMNL1, PRRT1B, ASB12, UXT, CENPP, IMPG1, TUBB4B, PAG1, DEGS1, KIAA0586, PMM1, ELF2,
CHPT1, CENPX, FAM167A, TIMELESS, TP73, CCDC177, KIF24, THOC6, USP27X, VDAC3, DDC, YEATS4, TADA1, METAP1D, HEXIM1, MDP1, LUC7L3, GDF11, ZFP36L2, ZNF106, PFKFB4, NEK3, TCTN2, EIF1B, GPR63,
PHOSPHO1, PPP4R3A, KNTC1, MTHFD1, FBXL7, CDK5RAP2, TSLIG3B, RTN4RL2, EPS8, KRTAP11-1, ARL6IP1, DCAF12L2, IBA57, INTS8, FSAF1, VRK1, ARTN, CCDC28B, TKT, POMGNT2, ATF5, NUCKS1, ESRP1, CLSTN2, NDRG1,
MYCL, FBXO32, MCM4, LEF1, SYCE2, COQ8A, RFC2, DYNC2I2, ROMO1, CLMN, C19orf47, RASL11A, UNK, ABTB3, POC1A, KIF22, H2AC20, ECT2, SEMA6D, CHTF18, DOT1L, H1-10, H1-0, ATOH8, SVIP,
DOC2A, GNB1L, C9orf72, ACTR5, HID1, GPC6, TMEM106C, TMEM145, SACS, SNRNP25, HRAS, SMTN, SMC1B, PIKFYVE, SEPTIN8, MCUB, SAMD1, DSN1, MSMO1, SACK1A, TMEM256, SIVA1, VKORC1, NUP85, SKA2,
SRRD, SUV39H1, SEMA6A, UFD1, HSPA4L, BAZ1B, POLR1B, NCAPH2, METAP1, SMAD6, FAM240C, SEMA3G, NOXO1, EBPL, SRGAP2, CBLN2, ARHGAP44, MCM7, CETN3, HINT2, POLE4, EIF4EBP2, GRHL3, NDE1, RPS27L,
ADAMTSL3, PTH1R, SFSWAP, DECR1, AMBP, PGLYRP2, C5

Gene list: GSE157383_6_v_2_abemaciclib_human
mda mb 453 dmso 7 days (replicate cell line breast carcinoma treamtent length vs mda mb abemaciclib 7 days (replicate cell line breast carcinoma treamtent length (RummaGEO, )
Study: GSE157383
Link: https://rummageo.com/term-search?q=GSE157383
